# Differentially Expressed Proteins In Striatum Of HD Q175 Mice PMID26900923

Organism: Mus musculus
Source: Enrichr library HDSigDB Mouse 2021
Set type: gene signatures collected for Huntington's disease research
Resource: https://www.hdinhd.org/

Genes (874):
Abca2, Abce1, Abcf2, Abhd14b, Abhd4, Abi1, Abi2, Ablim1, Ablim2, Acadm, Acadsb, Acadvl, Acap2, Acat2, Ace, Acly, Acot8, Acsf2, Actl6b, Actn1, Actn2, Actr3, Actr3b, Acvr1c, Acy1,
Acy3, Adam10, Adcy5, Adgra1, Adgrb2, Adgrb3, Adnp, Adora2a, Afg2a, Agap2, Agap3, Agfg2, Agpat1, Agps, Ahi1, Ahsa1, Ajm1, Akap8l, Akap9, Akt2, Alb, Alcam, Alkbh7, Amacr, Ampd2,
Ankrd34a, Ankrd46, Ankrd63, Anks1b, Anln, Ano3, Anp32b, Anxa5, Ap2a1, Ap3s2, Apoa2, Apoe, Arc, Arg2, Arhgap17, Arhgap20, Arhgap32, Arhgap33, Arhgef10, Arl1, Armc8, Armcx2, Arpc1a, Arpc1b, Arpc5,
Arpp19, Arpp21, Arsb, As3mt, Asl, Atp11c, Atp2a2, Atp2b1, Atp2b2, Atp8a1, Avl9, AW551984, Bag4, Bag5, Baiap2, Bcap31, Bcas1, Bcl11b, Bcr, Bcs1l, Braf, Brinp1, Bsg, Btbd1, Btf3,
C2cd2l, Cacna1e, Cacna2d3, Cacnb1, Cacnb2, Cacng3, Calcoco1, Camk1g, Camk2b, Camk4, Camkk1, Camkk2, Camkv, Cap2, Capza2, Carmil2, Cbr3, Cbr4, Ccdc124, Ccdc134, Ccdc97, Ccm2, Cct8, Cd44, Cdc42bpa,
Cdc42ep1, Cdc50a, Cdh4, Cdk19, Cdkl5, Cdkn1b, Cep170, Cgnl1, Chat, Chchd4, Chd3, Chdh, Chmp2b, Chrm4, Chtf8, Ckap4, Ckb, Clcc1, Cldn12, Clic4, Clint1, Clip3, Clmn, Clu, Clybl,
Cndp2, Cnnm1, Cnnm3, Cnpy4, Cnr1, Cnst, Cntn6, Cntnap3, Cog5, Commd8, Copb2, Coq10a, Coq6, Coq7, Coro7, Cox5a, Cox6b1, Cplx2, Cpne5, Cpq, Cracdl, Crk, Crocc, Crtac1, Csde1,
Csmd1, Csnk2a2, Cstf1, Ctps2, Ctsa, Ctsf, Cttnbp2, Cutc, Cx3cl1, Cyfip2, Cyld, Cyp46a1, Dab2ip, Dazap1, Dbn1, Dcaf5, Dcaf8, Dclk1, Dcp1a, Ddah2, Ddc, Ddi2, Ddx1, Ddx21, Ddx46,
Ddx6, Degs1l, Dennd5a, Dgkb, Dgkh, Dgki, Dgkz, Dglucy, Dguok, Dhrs4, Dhx36, Dip2a, Dlg2, Dlg4, Dlgap2, Dlgap3, Dmtn, Dmwd, Dnaja2, Dnaja3, Dnajc10, Dnajc9, Dnm1l, Dnpep, Dock3,
Dock4, Dock9, Drap1, Drd2, Dus3l, Dusp23, Dync1li2, Dync2h1, Echs1, Eef1d, Eef1e1, Eef2, Efr3b, Ehmt1, Eif3b, Eif3k, Eif4a2, Eif5b, Eif6, Elapor2, Elavl2, Elavl4, Elmod1, Elp2, Elp3,
Eml1, Eml2, Eml6, Eno3, Enpp1, Enpp6, Ephx1, Erap1, Erf, Erlin1, Ermn, Esd, Ewsr1, Exog, Exosc6, Exosc8, Faf1, Fah, Fam163b, Fam169a, Fam185a, Fam98b, Farsa, Fat3, Fbxl16,
Fbxo10, Fgf1, Fhl1, Flrt3, Fmnl2, Fn3k, Foxp1, Frmd4a, Frrs1l, Fscn1, Fubp1, Fubp3, Fus, Fxr1, G3bp2, Gabarap, Gabra1, Gabrb1, Gad1, Galk1, Galnt1, Ganc, Gar1, Garem1, Gatb,
Gcdh, Gch1, Gcn1, Gdap1, Gemin5, Gfm1, Gfra1, Gga1, Gigyf2, Gldc, Gle1, Glg1, Gm2a, Gmpr2, Gmps, Gnal, Gnao1, Gnaz, Gng11, Golgb1, Gpcpd1, Gpm6b, Gprasp1, Gprin1, Gprin3,
Gpsm1, Gria3, Grik2, Grik5, Grin1, Grk2, Grm1, Grm2, Grm4, Grm5, Gsk3a, Gspt2, Gsr, Gss, Gsto1, Guf1, Hadha, Hadhb, Hddc3, Hdgf, Hecw2, Hibadh, Hmbox1, Hmgcl, Hmgn5,
Hnmt, Hnrnpll, Homer1, Homer2, Hp1bp3, Hpca, Hpx, Hs1bp3, Hsd17b11, Hspbp1, Htra1, Htt, Ica1l, Icam5, Igf2r, Ildr2, Ilf3, Ilkap, Impdh1, Inf2, Inpp5j, Ipo8, Iqgap2, Iqsec2, Ireb2,
Itch, Itgav, Itgb1bp1, Itpa, Itpka, Itpr1, Ivd, Jam2, Jam3, Jph3, Jph4, Kalrn, Kcnb1, Kcnd2, Kcnd3, Kcnh1, Kcnip2, Kcnip4, Kcnj2, Kcnj4, Kcnn2, Kcnt1, Kctd1, Kctd16, Keap1,
Kif17, Kif2a, Kit, Klhdc7a, Klhl2, Kndc1, Krit1, Kti12, Kyat3, L2hgdh, Lactb, Lactb2, Lamp1, Lancl1, Lap3, Lcp1, Lgals3bp, Lipe, Llgl1, Lmna, Lmnb1, Lmnb2, Lmo7, Lmtk2, Lmtk3,
Lnpep, Lrp1, Lrpprc, Lrrc10b, Lrrc4c, Lrrc57, Lrrc7, Lrrtm3, Lrtm2, Lsm14a, Lzts3, M6pr, Macrod1, Macroh2a2, Mag, Map1lc3a, Map2, Map3k10, Map3k5, Map4, Map7d2, Mapda, Mapk3, Mars1, Mast3,
Mcam, Mcts1, Me2, Me3, Mecp2, Megf8, Metap1, Metap2, Mink1, Mlf2, Mmp17, Mobp, Mon2, Mpdz, Mpp7, Mpst, Mri1, Mrm2, Mrpl16, Mrpl20, Mrpl35, Mrpl45, Mrps33, Msh6, Msi2,
Msrb2, Mta2, Mtcl3, Mtdh, Mtmr6, Mto1, Mtor, Mvp, Myh14, Myo18a, Myo1c, Myo1d, Myo5a, Naa25, Nacc2, Nagk, Nav3, Naxd, Ncdn, Ndufa8, Ndufaf4, Ndufaf6, Necab2, Negr1, Nek7,
Neto1, Nexn, Ngef, Nhsl2, Nit2, Nkiras1, Nlgn1, Nlgn3, Nln, Nlrx1, Nmnat3, Npepl1, Npl, Npm1, Nptn, Nptxr, Nrn1, Ntm, Ntng2, Ntrk3, Nup54, Ogdh, Olfm1, Olfm2, Opcml,
Os9, Osbp2, Osbpl8, Osbpl9, Otud7b, Oxnad1, Oxsm, Pa2g4, Pabpc1, Pabpc4, Pacs2, Pacsin1, Pafah1b3, Paox, Pars2, Patj, Pcbd2, Pcdh10, Pcdh19, Pcdhgc5, Pck2, Pcnp, Pcsk1n, Pde10a, Pde1b,
Pde2a, Pde4a, Pde7b, Pdia6, Pdp1, Pdxk, Penk, Pepd, Pex14, Pfas, Pgam2, Phactr1, Phf14, Phldb1, Phyhipl, Pik3r1, Pitpnm2, Pla2g6, Pla2g7, Plaat3, Plcb1, Plcb4, Pld3, Plekha1, Plekha5,
Plin3, Plin4, Plpp3, Plpp6, Pltp, Plxna2, Plxna4, Plxnb3, Plxnd1, Pmm2, Pmvk, Pnpo, Pofut1, Pop1, Por, Ppil2, Ppil3, Ppp1ca, Ppp1r10, Ppp1r14c, Ppp1r16b, Ppp1r1a, Ppp1r1b, Ppp1r21, Ppp1r3f,
Ppp1r7, Ppp1r9a, Ppp2ca, Ppp2r1a, Ppp2r2a, Ppp2r2d, Ppp4c, Ppp4r1, Ppp4r4, Prcc, Prepl, Prkar2a, Prkcb, Prkce, Prkch, Prkra, Prmt8, Prr7, Prrt3, Psat1, Psd, Psmb1, Psmb6, Psmb7, Psmc5,
Psmd6, Psme1, Psme2, Ptbp1, Ptcd1, Ptk2, Ptk2b, Ptpdc1, Ptpn5, Ptprn, Ptprn2, Ptprr, Ptprs, Pygm, Rab1a, Rab21, Rab28, Rab31, Rab3gap1, Rabep2, Rabepk, Rabgef1, Ralyl, Ranbp3, Ranbp6,
Rap1gap, Rasa3, Rasd2, Rasgrp2, Rassf8, Rbm3, Rbm6, Rcn1, Rdh11, Rdh13, Rdx, Rell1, Rem2, Ret, Rgs12, Rgs14, Rgs20, Rgs7bp, Rgs8, Rgs9, Rhbdf1, Rictor, Rims3, Rin1, Rmnd5a,
Rnf114, Rpl10a, Rpl17, Rpl23, Rpl24, Rpl27, Rpl30, Rpl31, Rpl34, Rpl35a, Rpl7, Rpl7a, Rps10, Rps12, Rps14, Rps15a, Rps17, Rps24, Rps3, Rps4x, Rps6ka4, Rps9, Rragc, Rrbp1, Rufy1,
Rufy2, Ryr3, S100b, Sarnp, Sart1, Sbno1, Scaf1, Scaper, Scarb2, Scg3, Scn4b, Scpep1, Sdf4, Sdr39u1, Sec14l1, Sec23b, Sec63, Selenom, Sema4a, Sema7a, Senp3, Serinc3, Sez6, Sf3a1, Sfxn3,
Sh2d5, Sh3bgrl3, Sh3bp1, Sh3glb1, Sh3glb2, Sh3rf2, Shank1, Shank3, Shisa7, Shmt2, Sirt2, Slc1a4, Slc22a17, Slc24a4, Slc30a3, Slc38a1, Slc4a10, Slc7a5, Slmap, Smap1, Smchd1, Smg9, Smim8, Sms, Snd1,
Snrnp200, Sntb1, Snx1, Snx12, Snx29, Snx32, Sod3, Sorbs1, Sorcs1, Sorcs2, Sorcs3, Sowaha, Spata2l, Spock3, Spred2, Spryd7, Sptb, Sptbn2, Sri, Srp72, Srr, Stard5, Stat1, Stk32a, Stk32c,
Stk4, Stn1, Strip2, Strn, Stx7, Stxbp6, Sumf2, Susd2, Syngap1, Synpo, Syt2, Taf15, Taok1, Tbc1d4, Tbc1d8, Tbca, Tbcd, Tceal5, Tdrp, Tenm4, Terf2, Tesc, Tex10, Th, Them6,
Timp2, Tjp2, Tln1, Tlnrd1, Tm9sf4, Tmcc3, Tmem132a, Tmem132b, Tmem63b, Tmod1, Tmpo, Tnr, Toe1, Tomm34, Top2b, Tpd52l1, Tpm3, Tpp2, Tprn, Trank1, Trerf1, Trim28, Trim32, Trim46, Trim9,
Trip12, Trmt5, Tsn, Ttc3, Ttc39c, Ttc9, Tut1, Txnrd1, Ubap2, Ublcp1, Ubqln4, Ubtf, Ubxn2b, Ubxn6, Uckl1, Uevld, Ufl1, Uggt1, Usp15, Usp25, Vamp7, Vezt, Vim, Vipas39, Vps26c,
Vps33b, Vps37a, Vps50, Wdr43, Wdr59, Wdr91, Wipf3, Wnk1, Xpo5, Xrcc1, Xrcc5, Yap1, Ybx1, Yod1, Yrdc, Zbtb20, Zc2hc1a, Zfp957, Zfr, Zfyve28, Zmpste24, Zmynd8, Zw10, Zyx

Study: PMID:26900923
